Organism: Homo sapiens
Source: Enrichr library LINCS L1000 Chem Pert
Set type: genes differentially expressed after treatment with a drug or compound
Resource: https://clue.io/

Up-regulated or higher (166):
TAPBPL, KDM4A, NPHP4, P2RY2, CTNNAL1, ARID4B, KRT31, PRL, NPAS2, TRIB3, CCT8L2, ALDH1L1, IL6ST, HOMER2, STK38, HNRNPH2, NT5C, KAZN, NOX1, GFUS, PRKCH, MVB12B, SFRP1, CCND2, SYNRG,
PPBP, NRXN2, ABCC6, LGR4, CCKAR, CDC42EP4, MUC5B, C6orf15, RFC5, IER3, XIST, ZNF512B, OSBPL7, ABHD6, CEP85, RBCK1, KCNJ5, PSG3, NPHS1, DNMT1, TIMP3, TBC1D1, P2RY13, IDH3A, IFT122,
TAFAZZIN, CHRNA2, DICER1, UGDH, KATNA1, RELB, PRR14, IL17RB, HS3ST3A1, P2RY14, PIGH, ASMTL, KLF9, ACD, MDN1, PRPF18, OASL, CD8B, PSMD10, LAP3, ITGA8, MYCBP, PPP6R1, IQCH, INO80B,
CAD, BICD2, TAF6, ASPN, STK17A, CLBA1, HAVCR1, KCNK15, TM6SF1, MAMLD1, PRKX, AASS, MEAK7, TAX1BP1, NRP2, MAP2K3, AHCYL2, DLGAP2, PTPRC, IPO9, TGM1, NPEPL1, ASB4, IMPG1, FNDC3B,
XK, REEP4, CYP2C9, NR3C1, PRR16, GNA11, ATN1, MSX1, CREB1, CPD, IQCK, MYO1F, RREB1, GNAT1, COMMD8, COL4A3, ZNF646, MPZL1, ITGB3BP, COPZ1, NUDT9, IREB2, TNNT1, EPM2A, TAF4,
ARHGAP12, MOG, PARM1, AQP7, TGFB2, TOMM34, MTERF4, PPP2R5D, DCAF8, CAST, SLC25A4, ABCC5, CRBN, SMARCC1, KCNMA1, PRSS23, BTBD7, ARHGEF10, IFNAR1, CIAPIN1, SYT11, TNFRSF11B, CHRM2, KDM5B, TCTN1,
ANKRD12, ADAT1, CCNB2, AHR, WWC2, ACAA2, IL16, IGF1R, GTPBP8, DUSP7, ZNF10, PPP3R1, ALPK1, ADGRG1, MAGI1, RNF167

Down-regulated or lower (78):
NALF2, IGFBP2, LAMB4, AFF1, CNTLN, ARHGAP35, KDM3A, COL8A1, CMPK1, PUM2, B9D2, EVA1B, ZNF83, ZNF862, DHRS2, KIF14, MIR9-1HG, ESRRA, RREB1, EGFR, BEX4, CXCR3, TMT1A, CYB5R4, CA12,
CELSR3, HSBP1, YJU2, ESS2, ATG3, IGFBP1, CHL1, MMP1, SLC35F6, APOC4, ASGR2, AKR1C1, IFI44L, PVRIG, TBP, BCAT1, GPR161, PHKB, CD86, APEH, CNOT3, ZSCAN2, DNAJC9, SPP1, CENPS,
B4GALT7, ABCF3, ETV6, ARPP19, CACNB1, BAD, CASP2, COA1, PLEKHJ1, CAPRIN2, CPNE3, ATAD2, CPNE6, FERMT2, CASP10, FAM163A, RRN3, BABAM2, QTGAL, H4C4, HTR3B, ATXN7L1, CNOT8, PLXND1, SLC25A16,
LINC00574, ZNF91, CPSF1

Set: CPC003 VCAP 24H-tc 2559 difumarate-10.0
